# Glycyrrhizic acid_SHP-77

Organism: Homo sapiens
Source: Harmonizome dataset Tahoe Therapeutics Tahoe 100M Perturbation Atlas
Set type: drug perturbation
Association: gene-drug perturbation associations by differential expression of gene following drug perturbation
Measurement: gene expression by RNA-seq

Glycyrrhizic acid perturbation in SHP-77 cell line (Tahoe Therapeutics)

Increased expression (100):
- NDRG1 (N-myc downstream regulated 1)
- SNAP25 (synaptosome associated protein 25)
- PKM (pyruvate kinase M1/2)
- NUP58 (nucleoporin 58)
- EEF1G (eukaryotic translation elongation factor 1 gamma)
- EGR1 (early growth response 1)
- PGK1 (phosphoglycerate kinase 1)
- CPE (carboxypeptidase E)
- NAV2 (neuron navigator 2)
- EEF2 (eukaryotic translation elongation factor 2)
- GRB10 (growth factor receptor bound protein 10)
- CCNL1 (cyclin L1)
- P4HB (prolyl 4-hydroxylase subunit beta)
- PRPF8 (pre-mRNA processing factor 8)
- JAM3 (junctional adhesion molecule 3)
- FAM13A (family with sequence similarity 13 member A)
- PLOD2 (procollagen-lysine,2-oxoglutarate 5-dioxygenase 2)
- FKBP9 (FKBP prolyl isomerase 9)
- SMOC1 (SPARC related modular calcium binding 1)
- CNOT1 (CCR4-NOT transcription complex subunit 1)
- PABPC1 (poly(A) binding protein cytoplasmic 1)
- POTEF (POTE ankyrin domain family member F)
- PDIA3 (protein disulfide isomerase family A member 3)
- CACNA1D (calcium voltage-gated channel subunit alpha1 D)
- WAC (WW domain containing adaptor with coiled-coil)
- FAM162A (family with sequence similarity 162 member A)
- STIP1 (stress induced phosphoprotein 1)
- DHFR (dihydrofolate reductase)
- MYH9 (myosin heavy chain 9)
- PCBP2 (poly(rC) binding protein 2)
- UBA6 (ubiquitin like modifier activating enzyme 6)
- BCLAF1 (BCL2 associated transcription factor 1)
- NT5C3A (5'-nucleotidase, cytosolic IIIA)
- MRPS6 (mitochondrial ribosomal protein S6)
- GAPDH (glyceraldehyde-3-phosphate dehydrogenase)
- DTNA (dystrobrevin alpha)
- INTS1 (integrator complex subunit 1)
- CA8 (carbonic anhydrase 8 (inactive))
- SIK3 (SIK family kinase 3)
- NONO (non-POU domain containing octamer binding)
- TRA2B (transformer 2 beta homolog)
- WDR45B (WD repeat domain 45B)
- RNPS1 (RNA binding protein with serine rich domain 1)
- FAT1 (FAT atypical cadherin 1)
- AFF1 (ALF transcription elongation factor 1)
- HDGF (heparin binding growth factor)
- EGLN1 (egl-9 family hypoxia inducible factor 1)
- FOS (Fos proto-oncogene, AP-1 transcription factor subunit)
- MPRIP (myosin phosphatase Rho interacting protein)
- PFKFB4 (6-phosphofructo-2-kinase/fructose-2,6-biphosphatase 4)
- SFPQ (splicing factor proline and glutamine rich)
- ZNF207 (zinc finger protein 207)
- RORA (RAR related orphan receptor A)
- CITED2 (Cbp/p300 interacting transactivator with ED-rich tail 2)
- PHLDA1 (pleckstrin homology like domain family A member 1)
- PFN1 (profilin 1)
- SLC2A1 (solute carrier family 2 member 1)
- SPTAN1 (spectrin alpha, non-erythrocytic 1)
- SCD (stearoyl-CoA desaturase)
- BRD2 (bromodomain containing 2)
- KBTBD2 (kelch repeat and BTB domain containing 2)
- AZIN1 (antizyme inhibitor 1)
- RCOR1 (REST corepressor 1)
- CD24 (CD24 molecule)
- TRA2A (transformer 2 alpha homolog)
- PIAS2 (protein inhibitor of activated STAT 2)
- TPD52 (tumor protein D52)
- EGLN3 (egl-9 family hypoxia inducible factor 3)
- GNPDA1 (glucosamine-6-phosphate deaminase 1)
- SREBF2 (sterol regulatory element binding transcription factor 2)
- ARIH1 (ariadne RBR E3 ubiquitin protein ligase 1)
- PER2 (period circadian regulator 2)
- G2E3 (G2/M-phase specific E3 ubiquitin protein ligase)
- HOMER1 (homer scaffold protein 1)
- ANKRD17 (ankyrin repeat domain 17)
- NCOR2 (nuclear receptor corepressor 2)
- SSBP2 (single stranded DNA binding protein 2)
- SLC7A5 (solute carrier family 7 member 5)
- IQGAP3 (IQ motif containing GTPase activating protein 3)
- ENO1 (enolase 1)
- FTH1 (ferritin heavy chain 1)
- EP400 (E1A binding protein p400)
- BHLHE40 (basic helix-loop-helix family member e40)
- ZBTB7C (zinc finger and BTB domain containing 7C)
- ATP5F1B (ATP synthase F1 subunit beta)
- ADAM17 (ADAM metallopeptidase domain 17)
- RNASE12 (ribonuclease A family member 12 (inactive))
- POLA1 (DNA polymerase alpha 1, catalytic subunit)
- CTNNA1 (catenin alpha 1)
- PGAM4 (phosphoglycerate mutase family member 4)
- CKB (creatine kinase B)
- REL (REL proto-oncogene, NF-kB subunit)
- LDHA (lactate dehydrogenase A)
- HOOK2 (hook microtubule tethering protein 2)
- MIMS1 (mitochondrial inner membrane structural 1)
- MSN (moesin)
- VGF (VGF nerve growth factor inducible)
- NCKAP1 (NCK associated protein 1)
- RNF145 (ring finger protein 145)
- RAD23B (RAD23 nucleotide excision repair protein B)

Decreased expression (100):
PTMA, NALF1, RIMS2, STAT1, SLC7A2, PDE10A, FTL, RPL26, SMYD3, RPS3, MT2A, PDE4D, TENM1, MDGA2, GPC6, RPS8, TMSB10, RPS21, CALCA, NRG1, WWOX, SASH1, RPL11, RPL37A, RPLP1,
TPT1, SNTG1, EIF2AK2, RPS27A, ADARB2, RPL31, RPL19, TMSB4X, GPHN, CNTNAP2, RPL32, ARL6IP1, PEX5L, RIGI, UQCRB, IFI6, HNRNPH1, ARB2A, CALM1, ZC3H12B, RPL35, RPL5, NIPSNAP2, SDK1, EFNA5,
CANX, LINGO2, FAAH2, HSPA5, RIT2, LSAMP, PLCB1, PCBP3, RPS12, RPS19, GPC5, SOX4, RPL38, NKAIN2, ZCCHC2, RPL23, HNRNPD, RPS16, CALM2, STXBP5, KPNB1, RPL7A, RPL36AL, NUCKS1, LIFR,
RPL37, FUS, ARHGAP5, ASH1L, COA1, SF3B2, ZBTB20, EIF4A1, TAS2R14, FHIT, CAMTA1, RPL30, RPS6, NOVA1, FOXC1, KANTR, EIF1, UBA52, PITPNC1, NCKAP5, SYT1, RPL12, NSMCE2, KCTD8, AGBL4
